Organism: Homo sapiens
Source: Harmonizome dataset CMAP Signatures of Differentially Expressed Genes for Small Molecules
Set type: small molecule perturbation
Association: gene-small molecule associations by differential expression of gene following small molecule perturbation
Measurement: gene expression by microarray

Increased expression (99):
KIAA0040 ALOX15B KCNJ5 WIPF1 GJB3 MUC6 UPK2 CYP4F3 ARHGAP26 INHBE FCAR APP CLEC3B TOP3B NIPAL3 VPS53 KCNMA1 SLC7A11 NDST1 ITPR1 TSC22D2 CYP19A1 IGHA1 LOC644450 CACNA1H
RORC NBR2 RASSF2 OR2B6 PXDC1 RPS6KA2 MTMR3 PIGC KRT15 RNASE4 CAPN9 HLA-DQB2 PSMD9 XRCC4 C10orf95 AMOT GPR15 TFF2 CDC25C INHBC MOCS1 BIRC7 SAMD4A ZRSR2P1 SLC26A2
FUT3 HAB1 CYP27A1 ADAM12 ZNF419 SEMA3B DDIT3 GRIK2 SIRT5 ADAM23 KLHL18 NOS1AP PSD4 TRAV8-3 SERHL2 CHAC1 APOC4 KPLCE WIPI1 C2CD2L JAK2 CD7 PRKAA2 SLC12A6 EPHB2
MUC5AC RAB3IL1 DUSP9 CDH6 ATP1A3 OSMR LIF NPR3 MAPK8IP3 MYOF STX7 ATP2B4 KIR2DL1 RERE CGA MEOX1 FBXL7 IMPG2 DDIT4 CACNA1D CLEC4A FES TAF6L NR3C1

Decreased expression (98):
- CHRM3 (cholinergic receptor muscarinic 3)
- KCNS1 (potassium voltage-gated channel modifier subfamily S member 1)
- KDM8 (lysine demethylase 8 (putative))
- PITPNM1 (phosphatidylinositol transfer protein membrane associated 1)
- EXD3 (exonuclease 3'-5' domain containing 3)
- H2AC16 (H2A clustered histone 16)
- THRAP3 (thyroid hormone receptor associated protein 3)
- ALOX5AP (arachidonate 5-lipoxygenase activating protein)
- PPT2 (palmitoyl-protein thioesterase 2)
- ENTREP1 (endosomal transmembrane epsin interactor 1)
- KCNJ3 (potassium inwardly rectifying channel subfamily J member 3)
- ZNF34 (zinc finger protein 34)
- HSD17B14 (hydroxysteroid 17-beta dehydrogenase 14)
- B3GALT4 (beta-1,3-galactosyltransferase 4)
- GRB7 (growth factor receptor bound protein 7)
- ZNF446 (zinc finger protein 446)
- SRGN (serglycin)
- MED9 (mediator complex subunit 9)
- SOWAHC (sosondowah ankyrin repeat domain family member C)
- DOC2A (double C2 domain alpha)
- KIF13B (kinesin family member 13B)
- MPO (myeloperoxidase)
- PARD6A (par-6 family cell polarity regulator alpha)
- PHC1 (polyhomeotic homolog 1)
- SLC22A5 (solute carrier family 22 member 5)
- HIRA (histone cell cycle regulator)
- MATK (megakaryocyte-associated tyrosine kinase)
- TIMM50 (translocase of inner mitochondrial membrane 50)
- LINC03124 (long independently transcribed non-coding RNA 3124)
- LMNB1 (lamin B1)
- KBTBD11 (kelch repeat and BTB domain containing 11)
- LDHB (lactate dehydrogenase B)
- HMOX1 (heme oxygenase 1)
- DTX4 (deltex E3 ubiquitin ligase 4)
- TRMU (tRNA mitochondrial 2-thiouridylase)
- PTPRE (protein tyrosine phosphatase receptor type E)
- TAOK1 (TAO kinase 1)
- HNRNPA3P1 (heterogeneous nuclear ribonucleoprotein A3 pseudogene 1)
- SEMA4D (semaphorin 4D)
- HOXC8 (homeobox C8)
- ZNF180 (zinc finger protein 180)
- IDI2-AS1 (IDI2 antisense RNA 1)
- NLRX1 (NLR family member X1)
- BAK1 (BCL2 antagonist/killer 1)
- LRCH1 (leucine rich repeats and calponin homology domain containing 1)
- MBTPS2 (membrane bound transcription factor peptidase, site 2)
- ARHGDIB (Rho GDP dissociation inhibitor beta)
- NOL12 (nucleolar protein 12)
- USP19 (ubiquitin specific peptidase 19)
- RASAL1 (RAS protein activator like 1)
- AFAP1 (actin filament associated protein 1)
- IL17RB (interleukin 17 receptor B)
- CWF19L1 (CWF19 like cell cycle control factor 1)
- WDR76 (WD repeat domain 76)
- MYO1F (myosin IF)
- NEAT1 (nuclear paraspeckle assembly transcript 1)
- HOXC5 (homeobox C5)
- BAX (BCL2 associated X, apoptosis regulator)
- LIN7A (lin-7 cell polarity scaffold A)
- SYCP2 (synaptonemal complex protein 2)
- ZNF74 (zinc finger protein 74)
- NPL (N-acetylneuraminate pyruvate lyase)
- NOCT (nocturnin)
- SNAPC2 (small nuclear RNA activating complex polypeptide 2)
- MMP15 (matrix metallopeptidase 15)
- CYP2R1 (cytochrome P450 family 2 subfamily R member 1)
- CCNK (cyclin K)
- TUT7 (terminal uridylyl transferase 7)
- IFI35 (interferon induced protein 35)
- NT5E (5'-nucleotidase ecto)
- CHST8 (carbohydrate sulfotransferase 8)
- LYZ (lysozyme)
- OR7E47P (olfactory receptor family 7 subfamily E member 47 pseudogene)
- EDAR (ectodysplasin A receptor)
- GPC4 (glypican 4)
- MC1R (melanocortin 1 receptor)
- UNC119 (unc-119 lipid binding chaperone)
- TNKS2 (tankyrase 2)
- SLC35C1 (solute carrier family 35 member C1)
- FLCN (folliculin)
- GLTP (glycolipid transfer protein)
- RAB4B (RAB4B, member RAS oncogene family)
- GDAP1 (ganglioside induced differentiation associated protein 1)
- SLC25A23 (solute carrier family 25 member 23)
- ADGRE5 (adhesion G protein-coupled receptor E5)
- GPX2 (glutathione peroxidase 2)
- RPRM (reprimo, TP53 dependent G2 arrest mediator homolog)
- VCPIP1 (valosin containing protein interacting protein 1)
- SCAI (suppressor of cancer cell invasion)
- LRRC49 (leucine rich repeat containing 49)
- QSER1 (glutamine and serine rich 1)
- ZNF219 (zinc finger protein 219)
- CCNO (cyclin O)
- ZNF428 (zinc finger protein 428)
- EPHA2 (EPH receptor A2)
- KLF2 (KLF transcription factor 2)
- CNGB3 (cyclic nucleotide gated channel subunit beta 3)
- INCENP (inner centromere protein)

Gene list: clotrimazole-3166
